Organism: Homo sapiens
Source: Harmonizome dataset Tahoe Therapeutics Tahoe 100M Perturbation Atlas
Set type: drug perturbation
Association: gene-drug perturbation associations by differential expression of gene following drug perturbation
Measurement: gene expression by RNA-seq

Increased expression (100):
LPIN1, LSAMP, DDX1, FMN1, TRIB2, TRIO, MYCN, HNRNPA2B1, PTPRD, MEIS2, FNDC3B, SPTBN1, FAM13A, SEPTIN9, PDE4D, LRBA, DDX5, SMYD3, NALF1, ZBTB20, ANTXR1, VEGFA, DSCAM, MAP3K1, ARHGAP9,
LUC7L3, TENM4, AHNAK, PSD3, MSI2, DST, HIVEP2, RNF213, NREP, MYH9, ZMIZ1, ITPRID2, CADM2, PRRC2B, HIF1A, BCAS3, PTEN, CDH10, PRRC2C, UNC5C, ZNF292, TENT5A, FHIT, JMJD1C, SRRM2,
NRIP1, PTPRE, PARP14, SOS1, MACF1, IGF1R, LGR5, UBR5, TPST1, LRFN5, RUNX1T1, PHF3, HSP90AB1, MED13L, VPS13B, AGAP1, GNG2, ADAR, AOPEP, NF1, DNAH14, ST6GALNAC3, CENPF, RPTOR, NAMPT,
NPAS2, VCAN, EXT1, MYCBP2, UTY, ARID1B, DYRK1A, EIF4B, EEF1A1, KLHL13, GRK5, KMT2C, PRKDC, RIGI, DPH6, AQR, EEF2, PELI1, CEP95, NUFIP2, ADGRG6, THSD4, RPS18, AUTS2, CHD9

Decreased expression (100):
- IGF2 (insulin like growth factor 2)
- GAPDH (glyceraldehyde-3-phosphate dehydrogenase)
- PTMA (prothymosin alpha)
- VIM (vimentin)
- AKAP12 (A-kinase anchoring protein 12)
- RPL35A (ribosomal protein L35a)
- ACTG1 (actin gamma 1)
- RPL19 (ribosomal protein L19)
- TMSB10 (thymosin beta 10)
- RPLP1 (ribosomal protein lateral stalk subunit P1)
- RPL23 (ribosomal protein L23)
- RPS6 (ribosomal protein S6)
- PKM (pyruvate kinase M1/2)
- NDRG1 (N-myc downstream regulated 1)
- WDR45B (WD repeat domain 45B)
- RPL34 (ribosomal protein L34)
- FTL (ferritin light chain)
- HSPA5 (heat shock protein family A (Hsp70) member 5)
- EIF1 (eukaryotic translation initiation factor 1)
- NUCKS1 (nuclear casein kinase and cyclin dependent kinase substrate 1)
- LMNA (lamin A/C)
- GDF15 (growth differentiation factor 15)
- TPT1 (tumor protein, translationally-controlled 1)
- COL1A1 (collagen type I alpha 1 chain)
- S100A6 (S100 calcium binding protein A6)
- EGR1 (early growth response 1)
- RPS19 (ribosomal protein S19)
- TOMM20 (translocase of outer mitochondrial membrane 20)
- IER3 (immediate early response 3)
- SCD (stearoyl-CoA desaturase)
- RPS24 (ribosomal protein S24)
- ARID4B (AT-rich interaction domain 4B)
- RPL36 (ribosomal protein L36)
- WSB1 (WD repeat and SOCS box containing 1)
- RPS11 (ribosomal protein S11)
- RPL38 (ribosomal protein L38)
- HILPDA (hypoxia inducible lipid droplet associated)
- RPS29 (ribosomal protein S29)
- RAB7A (RAB7A, member RAS oncogene family)
- RPL12 (ribosomal protein L12)
- RPL31 (ribosomal protein L31)
- RPS8 (ribosomal protein S8)
- HSP90B1 (heat shock protein 90 beta family member 1)
- SLC25A37 (solute carrier family 25 member 37)
- RPL37 (ribosomal protein L37)
- HMGA1 (high mobility group AT-hook 1)
- RPL37A (ribosomal protein L37a)
- DCAF7 (DDB1 and CUL4 associated factor 7)
- BSG (basigin (Ok blood group))
- RPS23 (ribosomal protein S23)
- RPL8 (ribosomal protein L8)
- DDIT4 (DNA damage inducible transcript 4)
- TAF1D (TATA-box binding protein associated factor, RNA polymerase I subunit D)
- NME2 (NME/NM23 nucleoside diphosphate kinase 2)
- RPS14 (ribosomal protein S14)
- ST13 (ST13 Hsp70 interacting protein)
- RPL30 (ribosomal protein L30)
- ASH1L (ASH1 like histone lysine methyltransferase)
- RACK1 (receptor for activated C kinase 1)
- GPRC5A (G protein-coupled receptor class C group 5 member A)
- TANC2 (tetratricopeptide repeat, ankyrin repeat and coiled-coil containing 2)
- MARCKS (myristoylated alanine rich protein kinase C substrate)
- LGALS1 (galectin 1)
- UBE2B (ubiquitin conjugating enzyme E2 B)
- PFN1 (profilin 1)
- CDC27 (cell division cycle 27)
- EIF4A1 (eukaryotic translation initiation factor 4A1)
- VDAC1 (voltage dependent anion channel 1)
- P4HB (prolyl 4-hydroxylase subunit beta)
- RPL9 (ribosomal protein L9)
- KDM2A (lysine demethylase 2A)
- RPS25 (ribosomal protein S25)
- RPL27 (ribosomal protein L27)
- SMURF2 (SMAD specific E3 ubiquitin protein ligase 2)
- SQSTM1 (sequestosome 1)
- IRF2BP2 (interferon regulatory factor 2 binding protein 2)
- NPEPPS (aminopeptidase puromycin sensitive)
- FAM162A (family with sequence similarity 162 member A)
- SPAG9 (sperm associated antigen 9)
- RPL28 (ribosomal protein L28)
- RPL32 (ribosomal protein L32)
- RPS27 (ribosomal protein S27)
- RAB6A (RAB6A, member RAS oncogene family)
- CLINT1 (clathrin interactor 1)
- TPI1 (triosephosphate isomerase 1)
- MDK (midkine)
- ARIH1 (ariadne RBR E3 ubiquitin protein ligase 1)
- KPNB1 (karyopherin subunit beta 1)
- IGFBP4 (insulin like growth factor binding protein 4)
- NFKBIA (NFKB inhibitor alpha)
- RPLP0 (ribosomal protein lateral stalk subunit P0)
- TRIM56 (tripartite motif containing 56)
- SEC24A (SEC24 homolog A, COPII component)
- RPS21 (ribosomal protein S21)
- NFIX (nuclear factor I X)
- KDM3A (lysine demethylase 3A)
- RPL35 (ribosomal protein L35)
- VCL (vinculin)
- AP3B1 (adaptor related protein complex 3 subunit beta 1)
- MCL1 (MCL1 apoptosis regulator, BCL2 family member)

Set: Finasteride_CHP-212
Finasteride perturbation in CHP-212 cell line (Tahoe Therapeutics)
